# CRCGN015_MCF10A.TP53.M_24H:I09

Organism: Homo sapiens
Source: Harmonizome dataset Carcinogenome Chemical Perturbation Carcinogenicity Signatures
Set type: small molecule perturbation
Association: gene-small molecule perturbation associations by differential expression of gene following small molecule perturbation
Measurement: gene expression by L1000 assay

phenformin 11.16 um perturbation at 24 h in MCF10A.TP53.M (Carcinogenome)

Increased expression (19):
- SPAG4 (sperm associated antigen 4)
- KLHL21 (kelch like family member 21)
- COMP (cartilage oligomeric matrix protein)
- ABCC5 (ATP binding cassette subfamily C member 5)
- SLC25A14 (solute carrier family 25 member 14)
- ABL1 (ABL proto-oncogene 1, non-receptor tyrosine kinase)
- ACAA1 (acetyl-CoA acyltransferase 1)
- COG2 (component of oligomeric golgi complex 2)
- TBC1D31 (TBC1 domain family member 31)
- MMP1 (matrix metallopeptidase 1)
- MXRA8 (matrix remodeling associated 8)
- SLC25A13 (solute carrier family 25 member 13)
- IKBKE (inhibitor of nuclear factor kappa B kinase subunit epsilon)
- BNC2 (basonuclin zinc finger protein 2)
- TLCD3A (TLC domain containing 3A)
- DVL3 (dishevelled segment polarity protein 3)
- YJU2B (YJU2 splicing factor homolog B)
- MCCC1 (methylcrotonyl-CoA carboxylase subunit 1)
- PDIA5 (protein disulfide isomerase family A member 5)

Decreased expression (15):
HMG20B, HSPA8, LAP3, ADH5, NGRN, KDM3A, HSPA1A, GLCE, KRT14, GRWD1, PIK3C2B, COTL1, ILK, DUSP4, PLCB3
